Cell-essential genes in K-562
Homo sapiens, BioGRID ORCS

authors used a cut-off of FDR<= 10% to determine significance

Cells: K-562 (Chronic Myeloid Leukemia Cell Line)
Setup: Timecourse, 14 Days
Phenotype: cell proliferation
Library: Bassik Human CRISPR Knockout Library (CRISPRn, knockout, Cas9)
Format: Pool, negative selection
Genes scored: 20533
Analysis: CasTLE
Study: Morgens DW (2017), PMID 28474669

Hits (2441):
AC007216.2, AC005082.1, AC002472.1, AC004017.1, AARS1, RP11-487E13.1, RPL11, AC011997.1, SLC7A1, RP11-1102P16.1, DTYMK, IGLC7, AC002451.1, GAPDH, ABCE1, BCR, AC004824.2, SARS1, RPS28, NARS1, SNU13, HSD17B10, H3C15, RSL24D1, AC073657.1,
NDUFA1, FKSG49, RUVBL1, SOD1, AL162431.1, POLR2L, KARS1, SPC24, MTOR, RPL18, AP001024.2, ITPK1, RPS29, WARS2, AL365202.1, NECTIN4-AS1, DHFR, RCL1, EEF1A1, PDPK1, MVD, RPL23, AC073333.1, GNE, PPP4C,
MAGOH, COA5, PWP2, PHF5A, TRAPPC1, RPL7, RUVBL2, SDHA, THAP12, POLR3C, GTPBP4, TSEN54, PES1, RPL36, PCNA, RPL34, CH17-132F21.1, KM-PA-2, FARSA, TUBB, PPCDC, RPL31, RP11-322L20.1, POLR2E, SLC16A1,
RPL17, METAP1, CTD-2545M3.6, NDUFV1, RPS3A, SUPV3L1, PSMA2, SCD, UBL5, USO1, IGLC3, FECH, CPSF3, MTHFD2, RP11-127H5.1, IMP4, PGD, IGLV2-14, NARS2, PPP1R10, EEF2, NUTF2, DDX49, AP003041.2, RPS18,
ALG2, EIF1AX, ATP5F1B, RPS19, FKSG62, MAD2L1, ZMYND8, RPL18A, UBTF, COPB1, PPAT, IGLV2-8, RPL12, LSM6, PELO, HSPA5, BUB3, SHMT2, YARS1, IGLV1-44, TCP1, WDR18, MAPK1, PSMB3, ABL1,
IGLV4-60, CMAS, NMNAT1, CTDP1, MED1, INTS11, RPS4X, PHB2, EIF3I, RPL35, PSMA7, SNRPD3, PRPF19, GAB2, IARS1, SNRPD2, GGPS1, MAK16, UBA52, AC008132.1, RPL8, NUDT21, MYC, PGK1, TERF2,
RPL7L1, TIMM10, NDUFS5, ATP5F1A, RPS26, HSPE1, MAT2A, LAMTOR2, HNRNPK, RPS8, DNM1L, UBE2I, SRSF1, RP11-849F2.7, RPL37, PDXK, RPL6, TUFM, AC026369.1, RPS11, RRN3, CCT5, CHEK1, RP11-944C7.1, TPI1,
SS18L2, LINC00999, CDK1, PAICS, SEPSECS, RPL9, MAPK14, DOHH, GNL2, WBP11, VPS35, SNRPF, NDUFS1, RPS13, SUMO2, SCO2, ZNG1F, CSNK1A1, SNRNP70, PFN1, PKMYT1, PHB1, BIRC5, HSPA8, SCYL1,
TBL3, SMU1, NLE1, TRIM28, CKS1B, CCT6A, COA7, NDUFB9, PFAS, MED11, HINFP, ENO1, IGLV3-10, DHODH, TXNRD1, CYCS, PTPMT1, PSMA3, POLR2A, PDCD11, PTPN11, HSD17B12, RPS12, MRPS25, RPS27A,
RACK1, PSMC1, DUT, FDXR, COX15, HSPA9, IGLV2-11, SMC2, SPC25, MRPL57, MRPL43, WDR82, MED30, AC008686.1, YBEY, PSMA5, CDK6, PNKP, RPL32, SRSF3, RPP30, CPSF4, AC009977.1, BANF1, DUX4L5,
GFER, NRBP1, MRPL39, MRPL51, RBM8A, ATP5ME, AC104472.1, SF3B4, HMGCS1, FTSJ3, WDR74, RNGTT, RFC5, AURKA, RPS16, MED24, MRPS21, URM1, LONP1, CCT8, TRRAP, LDB1, MVK, SF3A2, IGLV3-16,
TSR1, NCBP2, INTS3, IDH3A, ESPL1, ATP6V1F, AHCY, TRAPPC3, CCT3, MIR3654, IGLV3-9, QRFP, CAD, PPP1R8, SF3B6, PKM, ALDOA, SLC25A32, RP11-399J13.3, OSGEP, FAU, DDX39B, PI4KA, RPL10A, CINP,
LTO1, NCBP1, PTP4A2, UBA1, HEMK2, RABGGTB, ATP6V1C1, DPH3, RPL15, SNRPD1, SARS2, GUK1, AL354718.1, NDUFB4, PPA1, CCT4, CSE1L, GPN2, GSS, DDX56, NOL6, DKC1, GPN1, PSMA4, HNRNPU,
NIP7, AP001024.1, RPLP2, ACTR2, AC008132.13, YARS2, LSM7, PLK4, AC010877.1, COX7C, SLC35A1, AURKB, CTPS1, NOL10, CSTF1, IMP3, DTL, DHPS, PPP6C, CDAN1, PPIL2, SEPHS1, REXO2, MRPS12, RAD9A,
CTU1, NDUFB7, EFTUD2, RSL1D1, BAP1, RCC1, ATP6V1B2, PSMA1, TARS2, CDK9, HMGN2, TAF1A, MRPS27, AURKAIP1, EIF2B5, ROMO1, RFK, PREB, NDUFA10, COX11, MRPS2, IGLV3-25, TONSL, HNRNPC, RNASEH2A,
PPP1CB, RPL4, UQCRC1, IGLV1-40, SBDS, IARS2, NDUFB5, AC009060.1, RPLP1, TWNK, ERH, UTP20, PUF60, RPLP0, MICOS10, YKT6, MCM7, GFM1, MARS1, KLF16, SNRNP200, ACSL3, CDC37, AL590867.1, THOC2,
CENPM, ACTB, HARS1, AARS2, WARS1, PRPF31, NDUFS8, RBBP6, CPSF1, NANS, ATP5PB, AL138847.1, SNRNP25, GTF2A2, UROD, NDUFB10, GART, ATP6V1A, NAA25, PPM1F, COPA, NDUFS7, PRPF8, SF3B3, CDIPT,
NDUFB6, VCP, AIF1L, SLC1A5, MRPS34, MRPS18A, MED27, NDUFS2, FARSB, ADSL, IGLV8-61, DHX9, NAPA, AL162389.1, GMPPB, PTPN1, TRPM7, RSPH14, CYB5B, TUBG1, DDX55, VARS1, ATIC, ETF1, DLD,
PRELID3B, MLST8, PSMD2, ELP6, SETD1A, MRPL37, ILF3, RP11-1085N6.3, RAN, NOP2, ATP1A1, KPNB1, LSM2, TBCB, GINS3, MED19, CDC7, TPT1, UQCR10, ELP5, MED20, MED14, RPL13, COX7B, NDUFA8,
GET3, CIAO1, OIP5, WDR7, NEDD1, POLR3A, CTCF, MRPL45, DMAC1, POLR2H, STAT5B, ELP1, SYMPK, FIBCD1, ATP5MJ, AL136115.1, FNTB, RPL35A, VPS25, PIK3C3, MED16, WDR12, TYMS, SKIC8, AC004076.7,
RPL5, GINS2, PSMC6, PGAM1, RBM22, SMC4, WDR33, CDK7, XRCC3, CFL1, NEDD8, ELP3, HARS2, AC090673.2, BRIX1, POLR1E, PPAN, RPP21, WDR75, GRB2, IGLV4-3, OGDH, REXO1L10P, AIFM3, PGM3,
TUBD1, DCTN6, RPF2, POLR2B, ARMC7, ALG1, CMPK1, GGT2P, RPL21, MTREX, MRPL53, PNPT1, NDUFA9, POLR2I, MRE11, EIF3A, ESF1, TRMT61A, EXOSC6, RPS10, CDC23, GTF3C5, WDR1, UROS, GCSH,
AL445665.1, DHX37, NSA2, TSSK2, ELOC, SF1, EIF6, DDX10, SLC25A26, THAP1, ISY1-RAB43, NOP10, POLR1B, IGLC1, HIRA, NPM1, RPL3, METTL16, RAD51, METTL17, PDRG1, NPIPA5, CDC20, MRPL38, DUX4L4,
LUC7L3, MCM5, RPA1, HCFC1, NSF, MAP2K3, XRCC5, IGLV2-18, MOCS3, CDC45, EXOSC2, H2AC20, NAE1, MED6, BUD31, ATP2A2, PMPCB, ALYREF, RFC3, AC061975.10, RPS20, DHDDS, NDUFS3, IGLV3-12, CCT7,
METTL1, MRPL15, POLA2, BUB1B, NFS1, U2AF2, EIF2S1, MRPL13, DYNC1H1, EXOSC5, RPS14, PSMB5, GINS1, EARS2, POLR2C, ZNHIT2, LARS1, HGS, AL031663.1, THAP11, EIF2B1, TRNT1, TOMM20, CIAO3, USP5,
LSM5, CTD-2117L12.1, SCFD1, MRPS33, MASTL, CPSF2, PNO1, ECD, POLR1A, RPS5, ZPR1, MRPL17, SOS1, NUF2, RABGGTA, PRPF3, TRAPPC4, PSMB7, AL050302.1, SOD2, MAPKAP1, MRPS16, TOP3B, NDUFAF3, DNAJC11,
IGLV9-49, SNRPG, H3-7, NPIPB7, THG1L, AAMP, MRPL2, COX5A, CDC16, NUDC, RPL7A, TAFAZZIN, RFC2, XRN2, DCAF1, LSM3, TXNL4A, RIMBP3, ANAPC4, NOP58, RAB36, RPS23, CDC5L, IGLV11-55, VPS13A,
PITRM1, KIF23, MED7, U2AF1, PPP2R2A, ATP5PD, GALE, WDR48, TRUB2, PCYT1A, ACTR10, ATP6V1G1, AP2M1, TAF2, ZNHIT3, DNLZ, MRTO4, CCT2, MIS12, PLK1, GEMIN5, GPN3, GTPBP6, QARS1, MIPEP,
SEC13, NUP214, ZDHHC8, POLR1C, HEATR3, RAD51D, PTCD3, CTNNBL1, WDR24, NDUFA2, RAD51C, HEATR1, FARS2, RPL27A, CHORDC1, SRP54, DNM2, TSG101, COPS4, RBBP4, RPL19, ATP6V0C, SRSF7, CXXC1, RPSA2,
SF3A3, IGLJ3, TP53RK, SPCS3, HSCB, NEDD8-MDP1, LAS1L, IGLV3-19, DCPS, RPL30, RPS7, TAF7, IGLV3-1, CENPH, SAP18, SSBP1, CHMP2A, CENPK, SNAPC1, GNAZ, ARPC3, MED17, FRG1BP, PRPF6, DGCR6L,
CCNQ, USP9X, PRPF38B, WDR3, CDC6, TRA2B, METAP2, AC092964.1, CDS2, NUBP1, GNB1L, TRMT112, GTPBP10, RPTOR, DDX28, AQR, GINS4, MRPS11, MTCH2, SEH1L, VARS2, RPL27, SLC35B1, SYS1-DBNDD2, HIC2,
RRM1, WDR36, CAPZB, GTF2B, FXN, TKT, MED10, MRPL4, CCNK, ATP5MG, PARS2, AFG2B, EIF4A3, DOLK, MECR, BRF2, PRMT5, SNF8, FEN1, ESS2, ATP5F1C, IGF1R, GOLGA6L19, MRPL54, IGLV10-54,
WDR77, SRBD1, UXT, MRPL24, EIF1AD, VPS28, PPP1R2, SDF2L1, MAD2L2, PDCD2, MRPS7, SUPT4H1, SNAP29, USP39, PRPF4, TBCD, RPA3, CTAGE9, EFL1, REXO1L1P, RPL24, VPS29, AC003102.1, POP7, DARS2,
HMGB1, TIMM23, PCF11, XAB2, LSM1, QRSL1, IBA57, SNRPB, NMD3, NUBP2, DDX6, ADSS2, EIF3G, NAT10, RPP38, DYNLRB1, DPH6, CHMP6, MFN2, SCO1, DDX52, ANAPC2, RP11-343C2.11, TUBA1B, EIF3D,
SNAPC5, BCS1L, MRPL36, FBL, MRPL41, CDC27, CIAO2B, SLC25A10, SLC7A4, NDUFAB1, GET1, PPP2R1A, SFXN1, NOB1, NOC4L, GNL3, LZTR1, FCF1, UTP23, POLR1F, MRPL18, RPE, DNAAF10, CABIN1, PSMC4,
KRR1, COX17, COASY, NOP56, CR769776.1, WDR43, TOPBP1, KAT8, NPIPB5, DBR1, NAA15, LSM4, ZMAT5, UBE2L3, RPIA, PPCS, PYROXD1, CENPA, RP11-347C12.1, LETM1, RPL36A-HNRNPH2, COQ4, CDIN1, HYOU1, VPS52,
PELP1, NRF1, NAA38, RP11-683L23.1, EIF2S3, TIMM13, HBS1L, KLHL22, UBA2, RPS27, INTS9, PSMB1, SLC25A1, SNRPA, PPP1R12A, AL353608.1, AIRIM, RRM2, GEMIN6, BRD4, RBBP5, MAU2, DDB1, COPS3, SAE1,
NPIPB6, COX5B, HNRNPH1, EIF2B2, POP5, H2AC19, NOC2L, COPS2, PSMB2, CARS1, WEE1, CENPE, ACAD9, RTTN, COX20, POLR3E, MBTPS2, RPS9, YDJC, SMN1, MNAT1, EIF4G1, KRI1, CLNS1A, COPS5,
EIF3F, ZC3H18, HAUS7, CARS2, KCTD10, MRPS28, TBC1D3C, H4C15, TANGO6, CSTF3, SLC31A1, ABCB7, ELP4, ZMAT2, LRR1, WDHD1, HAUS3, SNAPC2, MRPL42, CTD-2410N18.5, IGLV3-21, MRPL11, RP11-108K14.8, DDX27, TAF1C,
DNA2, DPH5, ATR, DGKD, MRPS23, FABP5, BUB1, RMP64, GTF2H4, HK2, TBCC, KIF11, NAA20, CIT, INTS5, STK11, USE1, SNRNP35, TOMM40, SACM1L, ARFRP1, SF3B1, NDUFB11, PAK1IP1, RRP1,
MCM6, UFD1, RBMX, MCM3, SGIP1-AS1, ZBTB11, INTS2, INPPL1, MTRF1L, OXSM, SMC3, PSMA6, MED12, DIMT1, CLP1, TTC1, TPRKB, IGLV3-32, FDX2, PTPA, CCND3, TAF1, SDHB, DDX47, ANAPC11,
YJU2, TAF6L, LSM11, RP11-598P20.5, TTC27, PAFAH1B1, COX14, IGLJ1, LINC01549, MRPS26, URB2, TOP3A, EIF3CL, MFAP1, TUBGCP4, RRS1, TINF2, UTP15, DMAP1, MSTO1, CTU2, ILF2, AC006967.1, RICTOR, DNAJC19,
LCMT1, SLC7A5, PFDN6, BRF1, DAD1, DCTN5, ATP6V1D, TEDC1, PRMT1, RPUSD4, CYC1, TFB1M, DPH2, EXOSC3, PRPF38A, GNPNAT1, RNPC3, GOLGA6A, GSPT1, TARS1, AL669831.1, PPA2, ZNF74, PCID2, PPIH,
UTP4, CRLS1, TMSB15B, COX10, RPRD2, VMA22, ERCC2, NEMF, ZNF595, FAM27C, NIFK, MRPL22, PMVK, ZNG1C, PSMB6, SHQ1, POT1, SNUPN, HNRNPL, NSMCE4A, USP41P, ELAC2, SPOUT1, CNOT3, AFG3L2,
CTR9, GTF3A, CDC123, CCT8L2, LAGE3, ARL1, RCC1L, RIOK1, NSMCE3, SNAPC4, CFAP20, MYBBP1A, THAP7, HUS1, YEATS4, AP001094.1, 100996488, DMAC2, MRPS10, CHERP, ORC6, WDR46, CSNK2B, GAR1, VPS53,
ABHD11, 729574, PSMC5, AC092964.2, BOP1, THOC1, SRSF2, IGLJ2, MRPL49, MTHFD1, ATP1B3, EXOSC4, RP11-162A12.2, BYSL, DGCR2, MRPL47, POLR2J2, EIF2B4, EIF5AL1, POP4, FOXRED1, AASDHPPT, CDC73, RPL22, DOLPP1,
CAMLG, HAUS5, ABT1, SSU72, UTP6, TRMT10C, HDAC3, GATB, DCTN3, ORC5, SETDB1, NUS1, IPO13, PRELID1, RIOK2, PLRG1, TRIAP1, TCOF1, RMI2, NCAPD2, TFRC, GFM2, MRPS6, HSPA14, RIC1,
MRPS30, MEPCE, NHP2, POLD2, POLR2G, AP000974.1, POLE, GNL3L, UBE2G2, KAT5, ATP6V0D1, PPP1R7, RPS25, EPRS1, MRM2, NDUFAF7, ANKRD49, SNRNP40, FPGS, HAUS2, SKP1, ARPC2, SMG7, ARCN1, PPP1R11,
CDK11B, DPAGT1, AC102948.2, TOE1, DDX54, NDC80, EIF3B, DNAJC17, SF3A1, AC006547.14, ATP5F1D, CHKA, NDUFV2, MRPL28, UMPS, CMIP, RMI1, GABPA, TESK1, MED22, ACTL6A, RP1-309K20.6, RPS19BP1, NAMPT, SSB,
ATP6V0B, GTF3C1, DHX33, COPB2, GOLGA6L4, SUPT16H, HYPK, STRAP, RP11-20I23.1, HSF1, POLR3H, YPEL1, GTF3C6, ZRSR2, RFC4, SPRTN, ATPAF2, PPIL4, POLG2, RFT1, RANBP1, MED13L, H2BC12, IGLV3-27, RP11-105C20.2,
AKT2, IGKV2D-29, NOP14, RAE1, LSM10, TSR2, IGLV3-22, NELFB, DDX23, XPO1, NUP85, ATP6AP1, CDK10, OR4F17, ZCRB1, NPIPB4, FAM27D1, DCTN1, OGT, TRNAU1AP, GTF2E2, NPIPB15, PPIAL4D, WDR55, AC116407.2,
TBX1, UNC50, PCYT2, SLC25A3, SLC25A51, POM121L7P, COQ2, PRC1, THOC7, SRRT, DIS3, IGLV5-48, PSMD6, RPL38, ADAT2, NELFCD, MYB, GFPT1, TOP2A, UBE2S, GTF2H2, EMG1, UBE2Q2P16, DDX24, MRPL16,
DNAJA3, GRSF1, EXOSC8, GABPB1, ARID2, GPHRB, COX4I1, VPS54, GRPEL1, NBPF14, NHLRC2, AK4, RARS1, PPIA, SKA3, BUD23, ACTR6, CCNH, VPS18, EIF5, DDOST, WDR5, CKAP5, BORA, SF3B2,
SRRM1, DARS1, CHURC1-FNTB, PPIL1, TEN1, GCLC, NDOR1, TMEM258, TAMM41, EFR3A, ACTR5, NUDCD3, SNRNP27, PDCD7, DHRS4-AS1, VRK1, LTV1, AL049829.1, SMNDC1, CWC22, INCENP, KTI12, ENY2, AP2S1, EIF3J,
SMC1A, TELO2, CGB7, RP11-481A20.11, CENPN, PABPC1, GTF2E1, MEAF6, SRSF11, GPKOW, ZNF280A, CTD-3222D19.2, RP11-467N20.5, NUP88, JTB, ZCCHC9, GEMIN8, RNF113A, PPWD1, MED15, TXNL4B, NOA1, AC026407.1, DLST, PSMG3,
AHCYL1, CGB8, RPP40, YY1, HMGB3, TAF13, H2AC14, SMC6, PSMD13, POLE2, BCAS2, MARS2, ISCU, CHCHD1, POLD1, NOC3L, KLF1, IMPDH2, MTR, LIN52, ELOF1, FIS1, HSPD1, MRPL10, INTS15,
AC104534.3, GSC2, NPAT, CHAF1B, MRPL20, RPN1, AGPS, ODR4, AGAP5, TAF1B, NGDN, DHX8, INTS8, FAM27B, IGLV2-33, GATA1, NELFA, EIF4A1, TIMM9, PHAX, MED8, MED28, AC144568.2, RCOR1, NDUFAF8,
COG3, NDUFAF5, XRN1, GRWD1, CRCP, UQCRFS1, TGS1, GGTLC3, TTK, NBPF20, ITGB3BP, PSMB4, RPS15, VPS37A, SRSF10, UTP14A, RP11-585F1.10, TANGO2, COPS6, GEMIN4, USP8, TAF6, ATP5MF-PTCD1, DNAJC24, EIF2S2,
100133301, MED4, WNK1, DNAJC21, PRIM1, GP1BB, HCCS, AAGAB, H3C13, RPL10, ATP5MF, CEBPZ, RPS3, MRPS35, MRPS15, HAUS1, DR1, YRDC, FOXD4L5, TAF8, DENR, IGLL5, HMBS, PMPCA, RPP14,
RAD21, H2BC6, SMG5, DHX38, ATL2, MRGBP, ELP2, BOD1L1, SASS6, DGCR8, BPTF, COG4, RPS15A, RRAGA, CPD, GOLGA6L1, IPO11, CHMP5, NPLOC4, SF3B5, FIP1L1, GMPS, TBP, POLR2F, AL627171.2,
KANSL3, DUX4L7, TICRR, ARIH1, PGP, COPE, IGLV4-69, EBNA1BP2, CTC-260F20.3, CPSF6, GCN1, RP11-603J24.9, GGTLC2, GET4, PARG, XPO5, ARID3A, SNRPA1, RBM39, HUWE1, ELOB, CTC1, SCARF2, FAM25G, DNAJC8,
PARP1, C1D, C22orf39, FCGR1BP, VEZT, POLR1G, RTCB, TRIT1, XRCC2, PCBP1, UTP18, UBA3, MRM3, GTPBP8, BSG, MRPS5, SEM1, MED31, SDE2, LMO2, ELL, IGLV1-51, UBAP1, PRIM2, SNRPE,
NAPG, LSM12, NPIPB11, NUP93, KIN, GTF2A1, SRP19, MCMBP, MRPL33, TUBE1, ZCCHC7, H2BC9, EIF3K, USP17L23, FAM27E2, YAE1, CACTIN, STN1, SLBP, DDX51, TRMT5, SMC5, SON, EIF2B3, SLC52A2,
RRP12, SRP9, TMX2, SPDL1, LSG1, MICOS13, LAMTOR3, DCAF7, RPL37A, TIMM22, SRPRB, AGPAT1, CDK2, H2BC11, PMF1-BGLAP, SSRP1, OSBP, LIAS, SMG1, SSBP3, NUBPL, SERPIND1, TOP1, POLRMT, MED25,
RUNX1, UTP25, CDK11A, MTG2, SPATA31A3, H2BC7, GTF2F2, PCBP2, UTP3, TAF1L, MCM2, UBA5, RNASEH2C, PRAMEF5, DDX3X, H2BC5, ZNF280B, TADA2A, GAK, YME1L1, MED21, APRT, ZNF236, FH, TIMELESS,
ARVCF, PFDN5, PDSS1, CLTCL1, SUPT6H, ATP6AP2, WRAP73, ISCA2, PPP2CA, ZNF738, CWC15, TRMT2A, LOC644634, ECSIT, RPS6, DCAF13, ORC1, RPL14, NRDC, CEP120, NBPF15, EMC7, RAB7A, SEC61G, TRAPPC8,
MRPS24, RBM28, NXF1, MDN1, IGLV1-36, PBX2, NDUFAF1, MTHFD1L, BTAF1, ZBTB7B, KDSR, ARPC4-TTLL3, ANKRD20A1, EXOSC7, BRD7, RBX1, INO80, CDK12, SNW1, NDUFC1, IPO9, THOC5, IGLV5-45, AHCTF1, RIF1,
HMGCR, TBCA, URB1, TBC1D3, CWF19L1, RBM14-RBM4, DNAJC2, GFUS, NDUFB3, LRPPRC, UQCC3, MRPL52, EIF3E, MED18, ERCC3, NUP155, NMT1, TRMT6, COPZ1, NDUFC2, COX16, FAM50A, DHRSX, PPIE, ETNK1,
TIMM44, CDT1, RPAP1, TPX2, MED9, SART1, PPP1R15B, DPH1, NBPF11, GPC5, PEX10, FBXO11, RTF2, ANAPC15, H2BC18, PAPOLA, PPOX, ZBTB35, HIGD2A, TTF1, SKP2, COPS8, PTPN23, THOC3, TAF3,
MRPL21, ISG20L2, TOMM70, H2AC12, MMS19, CENPT, AC024592.12, MPHOSPH10, CCDC116, LILRB1-AS1, SURF6, BMS1, NDRG3, NFYB, ZZZ3, SNAPC3, NVL, NDUFAF6, UQCRQ, AFG2A, DDI2, DDX21, DDX42, RBM19, GARS1,
MTG1, NSMCE1, NOM1, CITED2, NUP43, RBM25, IGLV2-23, MRPS18C, RBM12, CTD-3105H18.18, RPAIN, H2BC21, SLC38A2, RNASEH1, TXN, RPL28, CBFB, NDUFA6, RPS24, PET117, PAM16, SDHD, WDR59, INTS14, LCK,
AC092291.2, RAD51L3-RFFL, CTD-2006C1.10, MCAT, HIGD1A, RTEL1, NFYC, PSMD4, ZBTB2, CENPI, TSFM, IGLV5-37, PAF1, CGB3, EIF3H, RPL23A, PTEN, CTDSP2, RARS2, ALG13, MRPS9, ATXN2L, TOMM22, AP2A1, SEPTIN5,
UAP1, HTRA2, CTDNEP1, GADD45GIP1, TSEN34, TIMM50, TSSK3, MRPL9, AMD1, SSX2, ODC1, RRP7A, PUM3, POLR1H, MED29, PHGDH, MOB4, SDHC, LAMC3, AC112205.1, ALDH18A1, EXOC8, ACLY, RGP1, CBFA2T3,
MBD3L3, ANAPC10, UFC1, TSC22D2, KMT5A, SLC7A6OS, HNRNPM, FAM25A, DPY30, EXOSC10, ATP6V1E1, MRRF, TIMM29, BRD8, TEFM, PRAME, COX6C, UQCRC2, H2AC16, NEK2, NPIPB3, MRPL48, MIMS1, DHX30, RP11-295P9.3,
POLD3, WDR25, BCL2L2-PABPN1, ZBTB14, CLPB, MRPL44, PISD, HACD2, STOML2, SCAP, RPAP2, MTFMT, RPRD1B, RPL13A, TMA7, L34079.2, COQ5, SLU7, PSMC3, VPS16, NOP9, HRCT1, PRKDC, KDM8, RTRAF,
C9orf78, IGKV1-9, LINC01098, EXOC3, MRPS18B, RNF40, P2RX6, TTC4, INTS7, SMARCB1, RP11-10A14.4, EMC1, PSMC2, POLR2D, CENPL, TRAPPC5, YTHDC1, SNIP1, PRKAA1, CMTR1, H4C12, POTEM, NDUFB8, IFITM3, RTN4IP1,
ATF4, ZNG1A, DHX36, H3C7, PSMD1, C19orf53, PRORP, MMACHC, LCN2, PUS1, AC139426.2, NSUN4, TRAPPC11, MRPL3, PSMD12, IPPK, CHMP3, ZNF407, EIF5A, CHD4, CDRT15P3, CMTR2, H2AB3, CDK2AP2, SRPRA,
VPS26A, DYNC1I2, EIF2AK4, COA6, H3-3A, MTERF3, H2BC4, GOLT1B, SCAF8, ARID4B, FDPS, WDR83, COX18, TMEM114, INTS10, AP000304.12, MRPL27, MBD3, VPS45, POP1, GBF1, RP11-45M22.4, HTATSF1, GOLGA6B, PLGLB2,
HNRNPA1, AC093157.1, IGKV3D-20, TXN2, NUCLEOLIN, PEX1, EXOSC1, ASS1, SGF29, AL590452.1, NUDCD1, ARL10, MRPS14, IGKV1-39, IK, XRCC6, EIF4ENIF1, IGHV3-7, EXOSC9, UBAP2L, MTERF4, SAMM50, ANKRD20A4P, HLA-B, RPF1,
KDM5C, AC002472.13, FBXO42, EEF1G, SEPHS2, POLR3K, STRIP1, MRPL19, HEXIM1, DDX59, TFAP4, ALAD, HAUS8, OR4F5, NPIPA1, SLC38A5, BCCIP, PSME3, VBP1, MTA2, AQP7, LIPT1, NOP16, METTL14, CRKL,
CSNK2A2, GEMIN7, IPMK, TEX10, CCNL2, IGLV6-57, SAMD4B, VMA21, FKSG63, AL355490.1, PSAT1, ERAL1, H2BC10, PEDS1, AMY2A, SPPL3, RBM48, POC1A, UBE2D3, TAF5L, ITPA, TADA2B, DAP3, GOLGA6L9, TFAM,
IGKV1-6, NOL12, FASTKD5, MIS18BP1, FAAP24, SKA1, USP15, VPS13D, RRP9, VCF2, SDAD1, MRPS17, EMC2, NOL9, KIF18A, MLLT1, ELAVL1, SP2, RTF1, PSMG4, ZFC3H1, SIGMAR1, IGLV7-43, BX088651.1, NFU1,
REXO1L11P, PIM2, MAX, JMJD6, CLTC, TARDBP, PIM1, TFDP1, Z97053.1, SRRM2, GTF3C4, VPS72, SUCLG1, COX6B1, MRPS22, CFAP298, GTF2H3, SAP30BP, WRAP53, DDX46, H2AC11, RAD50, USP37, SEC61B, AC009065.1,
ACTR1A, TSEN2, CTRB1, GTPBP3, DNTTIP1, EMC3, TRAPPC6A, RANGAP1, NHEJ1, GOLGA8G, CPLX1, NDUFB1, TBCE, MED23, GPS1, MRPL46, TBC1D31, CIAPIN1, DDX18, GALP, CTDSP1, MT1B, TNPO3, SPTLC2, RPS6KB1,
GATC, RUMY3, CDCA8, LAMTOR4, TXNRD2, IMMT, POLR3F, UPF1, SGO1, EIF4G2, SNX3, RACGAP1, MTO1, LRRC37A2, KRTAP4-8, ZNF687, WAPL, AGAP7P, POLR3B, RNASEH2B, CD52, CENATAC, ZC3H8, RBM42, TAF1D,
CSDE1, MMS22L, DBF4, FCGR1A, NBPF9, ORC4, DIAPH1, GTF2F1, ZWINT, SENP3, PSMD11, SPCS2, SWI5, MRPL40, COA3, NSUN5, KRTAP4-6, HHEX, C1QBP, DGCR6, PSMD3, PA2G4, PIK3CA, IREB2, PSMD7,
PRKAG1, VMP1, DCTN4, MTIF2, CYP4F31P, KIF20A, TRIM49, H2BC17, NUDT4, SLX1B, PSMD14, ZBTB7A, RPS6KA1, IDH3B, SEC61A1, SRM, RMND1, SCAF4, ARPC4, CTD-2561J22.3, RP11-195B21.3, COQ7, RAD1, NUP160, QRICH1,
NUP205, DHX35, FAM78A, KRTAP9-2, AC021860.1, ATAD3B, APOOL, IGLV1-50, UCHL5, ZNF717, S100A11, TSC1, NAA10, FANCM, URGCP-MRPS24, WASH4P, WDR70, PEX26, KDM1A, ZFPM1, AKT1, DHX29, GOLGA8S, STARD7, INTS13,
ZNF706, SPATA31A1, BLM, NOMO2, FDX1, ORC3, TLK2, BDP1, WASHC5, SRP14, PGS1, CDC40, PRPF39, MATK, SFPQ, ACACA, CA9, MMP23B, RAB35, CENPX, HINT1, PEX13, SEC16A, PEX12, GOLGA2,
STX5, VPS39, PRDX2, ACIN1, NRDE2, CENPW, H3C12, CDK13, ACHE, HAUS4, TRAIP, TYRO3, DHX15, PPT1, SRP68, BRD2, CLDN5, PRAME-AS, AL161915.1, PTBP1, RHOXF2B, PRP4K, TRIM37, H2AC13, PNISR,
RREB1, SPRED2, OR11H12, METTL3, CGB2, H2AC21, FKBPL, SLC35A2, CCNA2, LARS2, LAMTOR5, WTAP, PBRM1, TRIR, GOLGA6D, FAM32A, GLMN, SRCAP, SYNC, ADAMTSL4-AS1, TFB2M, NOP53, SLC3A2, LINC03124, SNAP23,
PFDN2, PWP1, RP11-146D12.2, MBTPS1, RNF4, UFL1, MRPL23, GATAD1, URI1, AL591479.1, CFD, TCERG1, DRAP1, POLR1D, DNAJB6, TUBA8, RPA2, AMY1B, YEATS2, TFIP11, SYS1, ZNF207, CLPP, RMP24, RTN4R,
FLVCR1, CEP43, CARM1, RP11-81K2.1, SLC4A7, CLTA, ANAPC1, MYL12A, SPDYE1, TUBA4A, VPREB1, DSCC1, TUBGCP2, PSMC3IP, VMA12, DNAJC7, RPL29, TMEM54, ATP5F1EP2, TULP1, NPIPA8, GLRX5, TRIM33, DDX41, LGALS9B,
CTB-134H23.2, RBMX2, PRSS3, DELEC1, KRTAP5-8, EXOC5, CPSF7, CAND1, CDC25A, INTS6, NSL1, MARCKSL1, ZCCHC8, DUSP12, ANAPC5, TUBB4B, SPDYE2B, VDAC1, NAF1, NPIPA7, PPIAL4G, PIP5KL1, AGAP4, GATAD2A, NUMA1,
ALK, KHDC4, TUBB2A, MTMR9, AC008267.1, HNRNPA3, OAZ2, NUTM2F, ACYP2, TIMMDC1, UBE2M, NBPF10, RNF20, SFSWAP, SLC25A4, H2BC3, NOL11, ZNF230, B4GALT1, TUBGCP6, ZC3HC1, H2AZ1, NAA50, ZC3H3, NOL4L,
RPS2, SNRPB2, EWSR1, LARP1, UGP2, ATP5PO, RRP36, FRG1, LEO1, TAF9, RP11-408E5.4, VPS11, PHF12, SUPT5H, TIPIN, EXOC7, COMT, POTEF, OR4F16, INPP5B, ATP5PF, ASH2L, MTHFS, ASCC3, LCE3D,
IGLV7-46, LCE1B, RP11-571M6.15, RPL39L, TTI1, PMM2, EIF1, RLF, PEX7, GNB1, AC011475.1, FOXD1, FAF2, LLPH, GOT2, FBP1, LTN1, TUBB2B, GDI2, ELANE, FOXD4L1, RNMT, COG5, MRPL14, MTRFR,
PUM1, SOAT2, NACA, CBX3, USPL1, SIRT6, TIE1, VPS51, GTF2H5, COX6A2, SLC25A46, CSK, OLA1, AC135983.2, AC008394.1, NFIC
